Organism: Mus musculus (genes given as human orthologs)
Source: ChEA3 benchmark signatures
Content: genes that go up after a single transcription factor is knocked out, knocked down or overexpressed (GEO study)

Genes (239):
ATF3 HSD17B2 MYO7A BANK1 CCL19 RBM45 MT1A LIPC ACE HIF1A CALHM6 ACTG2 ACOT12 PLEKHF1 EREG G6PC1 CCNE2 TNFRSF13C GSDMC ADIPOQ CHRNB1 CAP2 SLC23A1 IL31RA FLI1
JDP2 SPIB PCSK9 TRIM5 LRP5 RAB30 P2RY12 CR2 IAH1 PLSCR1 EDN2 ZNF250 SLC9A2 MEX3B ALG13 GAS2L3 RGN SAA1 DEPDC7 TMEM170A RAD52 TMEM18 SYNM TUFT1 KLF2
KMO GDPD2 TMEM45B AICDA IFRD1 TMEM86A FLVCR2 MTMR7 STYXL1 SEMA7A IGHG1 CD2 NTS AQP8 PDK4 CENPH SMPX VIPR1 UBD CASP4 TESK2 GPRC5A BEND7 SCIN MME
TIPE2 MEP1A OPTN ACER1 P2RY2 CXCR5 ACOX2 RGS5 COLEC12 C8G P2RY10 REG3G SLC6A4 CUBN SLC5A12 APLP1 CLIC5 POU2F2 OAS3 ASPG ACSF2 MAFB CXCR4 DDIT4 CCR6
VNN1 FAM13A PDLIM2 TBX2 LPAR3 SERINC5 TRDMT1 DIPK1A HSPA2 BACH2 HMCN1 ISG15 ACYP2 POF1B GPR34 HAVCR2 RSRP1 MEX3D CNDP2 CD22 CD177 IGHM KLHL2 SIRAL2 PRODH2
IGKC IGHG3 TENT5A EXOC3L1 CILP SLC13A2 CCL8 TNS4 DUSP2 SCAMP1 MS4A1 LPXN HSPB7 PMP22 TKFC TRIM59 ETV5 TM6SF1 CCR7 ACTA1 TRIM16 ACSM5 GRAMD1C PNPLA7 CTXN3
ABCA1 CLDN23 MAD2L2 MREG HASPIN TMIGD1 FCMR SLC5A8 SEC14L2 GVINP1 ANXA11 STAB1 TSC22D3 UFL1 AREG AQP7 ASIC2 PLSCR2 RHEBL1 LAP3 ABCG5 LILRB4 TMCC3 ENO3 PDK3
ANXA4 PCK1 CCL24 ADGRD1 MTMR11 SELL ANPEP SLC2A5 KLHL6 MSN PAQR9 SLC39A2 FSTL3 SGPL1 LEAP2 TVP23A ASPA CYP1A1 ZBED4 CLCA2 USP18 SH2D6 ITGA2 PYHIN1 SLC43A2
SLC16A3 NPAS2 EGLN3 CD79B HAL ITGAM SPRY3 PPP1R1C CIRBP VWF GSDME GBP6 BMP8B SLC15A1 FBXO32 FAM124A BFSP1 XPNPEP2 FHL5 ZC3H12A CD19 SUSD2 APLN CD8B HTR2B
BBOX1 IDO1 BST1 IRS2 MYCBPAP SLC34A2 CFAP65 FMO1 KCNK5 STAP1 STRIP2 TRIB3 GRINA WDPCP

Experiment: PDX1 KO MOUSE GSE29048 CREEDSID GENE 387 UP
